GPR115 knockdown 96h A549
Homo sapiens, Enrichr library L1000 Kinase and GPCR Perturbations

Set type: genes differentially expressed after knockdown, knockout, mutation or overexpression of the named gene
Resource: https://clue.io/

Up-regulated or higher (300):
ABCA6, ABCB4, ABCD2, ABITRAM, ACTR8, ADAMTS7, ADCY9, AGAP2, AKAP17A, AMBRA1, ANGPTL7, ANKRD1, AP3B1, APC2, ARHGEF10L, ARID5A, ARMH3, ASMTL-AS1, BCAP29, BCO1, BMP6, BTN2A1, C5AR2, CA5B, CACFD1,
CACNA1E, CACNA1S, CACNB1, CASP6, CASS4, CCAR2, CCDC40, CCL27, CCT8L2, CCZ1, CD22, CDO1, CELF1, CEP350, CETP, CFAP46, CFH, CHST8, CIITA, CKAP4, CLCN4, CLEC2D, CNOT6, COLQ, COQ8A,
CPNE1, CSNK1D, CSTPP1, CUL2, DDR1-DT, DNAJB5, DOCK5, DOP1A, DSTYK, DUT, DUX4L8, DYRK1B, DYSF, EEA1, EI24, ELK4, ERMAP, ETS1, ETV6, EVI5, EXD3, EXOC5, EXT1, FAAP100, FAM114A1,
FAM124B, FAM169A, FAM182B, FAM204A, FAM20B, FAM66D, FARS2, FKBP2, FLII, FOLH1, FOXB1, FRMD4A, FRMPD1, FSCN2, FUBP1, FXR1, GABRA6, GALNS, GALNT3, GBP2, GC, GCNT4, GLP2R, GOLGB1, GPR15,
GPR4, GPR50, GRK4, GSTCD, GSTM1, GTF2H1, GUF1, H2AC15, HERC2P3, HES2, HIF3A, HLA-DRB4, HNRNPH1, HOXA5, HRK, HSD17B1, HTR4, ICA1, ID2B, IDUA, IFNB1, IFT20, IFT27, IL3RA, IMPG2,
IVD, JAK2, JHY, KCMF1, KCNA10, KCNE5, KCNF1, KCNJ13, KCNK15, KCNQ4, KEAP1, KIF25, KIR3DX1, KLHL23, KLHL29, KRT35, KRT8P12, LMAN2, LOC100130331, LOC100130741, LOC100134713, LOC257152, LOC646934, LRRC3, LRRC8B,
MBTD1, MED4, MEG3, MEOX2, MMP27, MOCS3, MOK, MPST, MRM1, MRPS11, MSH3, MST1, MSTN, MTM1, MTNR1A, MTUS1, MTUS2, MUC6, MYCL, MYCNOS, MYL5, MYL9, MYOZ1, MZF1, N4BP2L2-IT2,
NAA35, NAP1L4, NCF4, NDST2, NEU2, NOL7, NOP14-AS1, NR4A1, NTN3, OBSL1, ODF1, ONECUT1, OR2B6, OSGIN2, OTUD7B, PAOX, PCNX2, PDCD1, PDCD6, PDE4DIP, PHF14, PHLPP1, PICK1, PIH1D1, PKD2L2,
PKLR, PLEKHA6, PNO1, PNPLA2, POFUT2, POLH, POM121L2, PPP1R26, PPP2CB, PPP5C, PPRC1, PPWD1, PRDM10, PRDM13, PRX, PSG1, PSMD5, PTPRN2, QKI, QTGAL, RAB6A, RAPGEF1, RAX, RBL2, RBM12B,
RBM48, RINT1, ROM1, RP2, RPL13, RPL7, RPS21, RREB1, RSF1, RTN1, SCIN, SEC14L4, SERGEF, SHBG, SHH, SLC22A7, SLC24A1, SLC27A5, SLC35A5, SLC6A11, SMIM7, SMYD3, SP100, SP2, SSX1,
ST8SIA3, STAU2, STIMATE, SUPT7L, SUZ12P1, TAS2R14, TBC1D30, TDG, TIMM17A, TKFC, TMEM135, TMEM74B, TMSB10, TNFRSF10D, TRGV5, TRIM10, TRIO, TTC39A, TTLL5, TTLL7, TTTY14, TUT1, TXNIP, UBE2B, UCP1,
ULBP1, ULK2, USP34, USP46, UTP25, UTY, VN1R1, VRK2, WRN, XPO4, YEATS4, ZBTB22, ZBTB3, ZCCHC2, ZER1, ZFAND3, ZFAND6, ZFHX2, ZNF136, ZNF14, ZNF205, ZNF205-AS1, ZNF329, ZNF518A, ZNF613

Down-regulated or lower (300):
AAR2 ABCA4 ABCB8 ABCC1 ABCF2 ABI2 ACADVL ACP5 ACRV1 ADAM15 ADAM20 ADCY10 ADH7 AGFG2 AGO3 ALDH3A1 ALKBH4 AMHR2 ANKRD40 ANXA11 ANXA13 ANXA2 AP1B1 AQP2 ARAP1
ARHGEF1 ARHGEF11 ARMC6 ARPC3 B3GNT4 B4GALNT1 BAG6 BAIAP2L2 BBS1 BOK BORA BPY2 BRCC3 C10orf88 CABP5 CACNB3 CAMK2A CAMKK2 CBL CBX8 CCDC57 CCDC85B CCHCR1 CCN2 CCT5
CD320 CD47 CDK5 CDK5RAP2 CENPB CENPM CEP192 CHAF1A CHRD CLASRP CNOT1 CNTRL COQ3 CORO7 CPA4 CRY2 CSPP1 CWF19L1 CYC1 DDX47 DIO3 DLK2 EEF1A2 EIF2B1 EIF2B3
EIF4B ELF4 EML3 ENDOU ENTPD2 ETV5 EXOSC2 EXOSC4 FAM168A FAM3A FASTK FGD1 FGF17 FLT3LG FOXRED2 FYCO1 FZR1 G6PD GBF1 GCDH GDF15 GDI1 GINS3 GJA1 GLI1
GMEB1 GPATCH3 GPKOW GRM8 GSK3A GUCA1B H2AC13 H2BC11 H2BC14 H2BC6 HCFC1 HDAC6 HFE HIVEP3 HMOX2 HNF1B HNRNPUL2 HSPA12A IDH1 IGF2R IGHG1 IKBKG IL17RC IL22 JMJD7
KAT8 KCNG1 KHDRBS1 KIR2DL5A KLHL7 KLRD1 KRT81 KSR1 LILRB2 LOC100505650 LRFN3 LSM12 LSM2 LTB LY6D LYPLA2 MAPK11 MAPK8 MAPKAPK3 MAZ MBD3 MBNL2 MBOAT7 MCM3AP MCPH1
MED15 MED16 MEPE MET METTL5 MICU1 MLST8 MMP11 MPL MPRIP MSL2 MTHFR MVK MYH9 NAGPA NCOR1 NDUFA9 NECAB3 NIF3L1 NPHS2 NPTX2 NRP2 NTSR1 NUCKS1 OCRL
ODC1 OSBPL10 PACSIN2 PAK4 PAQR5 PAX9 PDZRN3 PEG10 PEX13 PFDN1 PFN1 PIGQ PLK3 PLXNA2 PLXNB3 POGLUT1 POLDIP3 POU6F1 PPP2R5A PRF1 PRORP PRRC2B PSMB10 PSMG2 PTGES2
PTK2 PTPA PTPRJ PXMP4 RAB7A RAD51AP1 RAN RBM39 RBM4B RCE1 RECQL5 RER1 RFPL2 RGCC RND3 RNPEPL1 RPAP1 RPL11 RPN1 RPS2 RRAGB RRP7A RXRB RYK S100A6
S100G SAP130 SAV1 SCGB1D2 SCGB2A1 SDC1 SDHA SEC22A SEMA4F SEPTIN9 SESN1 SFI1 SFT2D2 SIRAL2 SLC2A4RG SLC35F6 SLC38A1 SLC49A3 SLC52A2 SLC7A5 SMARCD1 SMYD5 SPTBN2 SRC SRRM1
SRSF1 SSR2 STOML2 STUB1 SUN2 SYMPK TAOK2 TCEAL1 TCTN3 TIMP1 TKT TMEM186 TMPRSS11D TNFRSF14 TNFRSF21 TNFSF12 TNPO2 TNS2 TOLLIP TOP3A TPPP3 TRAF2 TRAV8-3 TRIM17 TRIM21
TRPV2 TSC2 TSPO2 TTC23 TTC27 TTC33 TUBA4A TUBB3 U2AF2 UBA6 USP47 VAMP2 VAV2 VBP1 VDAC3 WDR18 XKR8 ZBTB25 ZDHHC24 ZFP36L1 ZNF212 ZNF280A ZNF35 ZNF410 ZYX
